ESR1 MUT HUMAN GSE1045 CREEDSID GENE 1193 UP
Homo sapiens, ChEA3 benchmark signatures

Content: genes that go up after a single transcription factor is knocked out, knocked down or overexpressed (GEO study)

Genes (252):
ACLY ACO2 ACTB ACTN1 ADORA2B AHNAK ALDOA ANXA5 AOX1 AP1M2 AP2B1 ARF1 ARPC1A ASPH ATF4 ATIC ATP5F1B ATP5F1E ATP5MC3 ATXN10 BCAP31 BZW1 CAP1 CAPG CAPNS1
CCND3 CCNH CCNI CDC37 CEBPB CHCHD3 CLIC1 CNIH1 CORO1C COTL1 COX7C CRADD CRYBG1 CS CSNK2B CST3 CSTA CSTB CYB5R3 CYC1 DDIT4 DEK DHCR7 DHX15 DLEU2
DNAJB6 DSTN DUSP5 EEF1B2 EEF1D EEF1G EEF2 EFR3A EIF3D EIF3E EIF3L EIF4H ELAVL1 ELK3 ENC1 ENO1 ERP29 ESF1 F2RL1 F8A1 FBL FDFT1 FHL1 FLNA FOXM1
FTH1 FTH1P5 FTL G0S2 G6PD GAPDH GARS1 GDI1 GEM GFPT2 GPAA1 GPI H2AZ1 H3P6 HCLS1 HDHD5 HIF1A HLA-A HLTF HMGA1 HMGB3 HMGCR HNRNPK HPCAL1 HPRT1
HSP90AB1 HSPA8 HSPA9 HSPD1 HSPE1 HSPH1 IER3 INPP1 INSIG1 KRT18 KTN1 LAPTM5 LASP1 LBR LCP1 LDHB LGALS1 LMNB1 LRP10 MAGEA6 MAP1B MCM2 MGLL MIF MLPH
MRPL49 MSMO1 MT1E MT1F MT1G MT1H MT1HL1 MT1X MT2A MTCH1 MTHFD1 MYC MYH9 NBPF20 NDRG1 NDUFA10 NDUFA6 NDUFAB1 NDUFS1 NFE2L2 NSA2 NUCLEOLIN OAT OAZ1 ODC1
PABPC1 PABPC3 PACSIN2 PAICS PCBP2 PDIA3 PEBP1 PGAM1 PGD PHB2 PHLDA2 PKM PLOD2 POLR2E POM121C PPP2CA PPT1 PRC1 PSAT1 PTMA PUF60 PYGB RAC2 RACK1 RARS1
RDH11 RIN2 RLIM RPL10A RPL13 RPL13AP6 RPL18AP3 RPL23A RPL24 RPL3 RPL30 RPL34 RPL37A RPL6 RPL8 RPL9 RPN2 RPS12 RPS14P3 RPS16 RRM2 RTL8C SCD SDCBP SEC11A
SEPTIN2 SERF2 SH2B3 SH3GL1 SHMT2 SKP1 SLC25A3 SLC25A6 SLC38A1 SLC38A2 SLC39A4 SLC52A2 SLCO4A1 SNAPC1 SNRPB2 SNRPF ST13 STIP1 STK24 STUB1 SUMO4 TFDP1 TFRC THBD TM9SF2
TMA7 TMBIM6 TMEM158 TMSB10 TMX1 TNFRSF21 TOMM34 TOMM6 TPI1 TUBA4A TUBB TXNRD1 UBB UBE2S UQCR10 UQCRC1 UQCRQ VBP1 VDAC1 VEGFA VTI1B WDR1 WSB2 XRCC6 YARS1
YWHAZ ZNF706
